Organism: Homo sapiens
Source: Enrichr library LINCS L1000 Chem Pert
Set type: genes differentially expressed after treatment with a drug or compound
Resource: https://clue.io/

Up-regulated or higher (47):
ADAMTS7, ADH5, ANKRD10, ARID5B, ATP6V0E2, BAIAP2, BTNL2, CACNA1I, CACNG5, CALU, CAV2, CBLL1, CCL25, CCR9, CYLD, DGCR11, DHRS9, DICER1, FAIM, FAM120A, FOXC2, HERC6, HNF4G, HOMER2, HSD17B11,
HSP90B1, HSPH1, IGHM, ITGB2, KCNF1, KCNK1, LILRB3, MBNL1, MELK, NUSAP1, PDE4A, PHGDH, PPP2R2D, PTGES, PTK2B, PWP1, SMC1A, SPEN, SPR, TRPM3, UBQLN2, ZWINT

Down-regulated or lower (44):
ZNF274, ANK2, CLCN7, ZDHHC6, KCNMA1, DPT, MTCL1, CSTF1, NRSN2, ETNK1, LBR, DHX9, CD320, CNOT4, SMARCA4, AKAP13, ST3GAL5, ALOX5AP, FUBP1, ACYP2, CAPN3, BBLN, CTAG2, NAV2, ATP6V1D,
ZNF329, CTTN, GABBR2, GPR85, ADSS2, EXOC2, ANAPC5, PLEKHJ1, CD7, ALDH3B1, CCHCR1, BCAR3, GPD2, MFSD1, BCL7A, PLSCR1, AURKA, DNAH3, BBS10

Set: CPC013 MCF7 24H-BRD-K41925105-10.0
